Organism: Homo sapiens
Source: ChEA3 benchmark signatures
Content: genes that go up after a single transcription factor is knocked out, knocked down or overexpressed (GEO study)

Genes (327):
CKAP2L, SWT1, GNMT, ANKRD27, ODAD4, ERRFI1, XPO4, IL18RAP, ATF7IP2, SOCS6, ZNF227, B4GALT6, FGF13, ADAMTS3, NPL, JUP, LHFPL2, LY9, MAP3K8, KIT, FNBP1L, TRAK2, GBP3, STK38L, VCAM1,
SMIM13, OTULINL, ZNF385C, GPT2, ACSM3, MSL2, STK26, CARD9, PAQR9, GRAMD2B, TIMD4, EDIL3, FBXO30, CETP, CAPN14, ZSCAN31, RRAGB, POMGNT2, SRBD1, EED, IRAK1BP1, PIR, HLA-DPB1, SRXN1, LAX1,
AMFR, NET1, KCNMB3, GPR174, CDCA7, CDKN1C, STAR, PTGS2, SLC28A3, SLC7A7, MPO, DCP1B, ANKH, CHKA, RFESD, HMBS, S100B, THSD1P1, FOXC1, IL1R2, CEBPA, RHOU, NUS1P3, LRIF1, LRP12,
FKBP1B, C1QTNF4, NTRK1, PSD3, ENPP2, GYPB, HSPA1B, ARPP21, MAOA, DNAJB6, ITM2C, PRKX, KLHL13, SMG1P3, IFNGR1, DSP, CXCL11, CCNB1, C10orf143, CYTL1, HDHD5, LINC01215, BRCA2, MAP3K21, UMODL1,
MIR663AHG, KCNE5, SLC18B1, SLC38A2, TSGA10, MIPEP, SLC2A1, SACS, ABCG2, LPAR4, PLVAP, TIMP4, CPXM1, CTPS1, WIF1, PPP3R1, FZD6, SNX30, RHCE, DCANP1, ABTB3, CCL23, KIAA1586, SCCPDH, HTRA4,
CCL3, LINC01114, CLCN3, CCL20, RGS18, KRT13, TMEM181, PGBD1, UBFD1, FAXDC2, DEPDC7, ATP6V1B2, SPTA1, MT1H, FRMD6, UBTD2, SORL1, USP38, TRAT1, SNAI2, SLC16A14, ZG16B, HDC, PCDHB2, AMY1A,
CCR6, SDC4, HNRNPU, CARD6, ALDH6A1, ANKLE1, TSPAN13, PROSER2, EIF5A2, PEAR1, ERMAP, SLC7A11, HGF, SAMD13, NEURL1B, CRISPLD1, CAV1, SLC22A15, GPA33, H1-5, CXCL12, NIPSNAP3B, TUFT1, CSRP2, ARHGAP5,
POGLUT1, SLC33A1, STAP1, SLC19A2, DFFB, TLCD4, TRH, HLA-DMB, TSPAN7, SLC14A1, TBC1D23, CD38, CAV2, MT2A, HPGDS, RTP4, ELOVL6, PJA1, MIX23, STK39, MT1M, MAMLD1, CD96, DET1, CCRL2,
DNAJC12, SNX16, VSTM1, SERPINF1, CEP83, P2RX5, RHD, HYMAI, RPUSD4, CENPE, FEM1C, TXK, PELI2, PALM2AKAP2, NPR3, IFNB1, CD1D, IGFBP7, SPECC1, KIFAP3, MT1E, POLQ, KIF18A, CD200, RYK,
FHDC1, NRROS, MT1HL1, CDR2, SGPP1, ACKR1, HSPA2, PLEKHM3, CACNA2D3, MSH2, TMEM158, SLC38A5, CLHC1, ERVFRD-1, ZCCHC12, TMEM64, HEPACAM2, ITM2A, GCH1, STX12, NID2, CEBPD, RMI1, FZD5, IREB2,
FRG1BP, GCLC, CD48, SMIM1, GJA1, WFDC1, MTPN, HENMT1, CNKSR3, CPOX, PLGLB1, BBS12, GRIP1, XIST, COLQ, SLC35A5, SRPX, DPY19L2, CDK8, NCEH1, ASS1, VCF1, METTL18, SGMS1, STEAP3,
TMOD1, MAN1A1, NR1D2, STAM, MINPP1, DNAJB4, KLHDC8A, DLK1, ENPP4, ART4, PYHIN1, PIK3CA, C5, CASC3, TUBB6, IQCH-AS1, TBC1D15, CRNKL1, XPO7, DEPDC1, ZBTB16, RHOH, TPSB2, NAPEPLD, GCNT2,
AURKA, RHOBTB3, GPR18, PCAT18, CASP7, RNASE4, PREP, CASP6, ZMAT3, TNF, TDRD9, POU4F1, PDE4D, IL10RA, SLC24A3, PLAU, ATAD2B, SIDT1, TBCEL, ASB9, SMG8, MACO1, YPEL4, TMEM116, TAB3,
HSBP1L1, PAG1

Experiment: CEBPA UNK HUMAN GSE33223 CREEDSID GENE 2097 UP
